Baclofen-6.6 mg/kg in CMC-Rat-Heart-5d
Rattus norvegicus, Enrichr library DrugMatrix

Set type: genes differentially expressed in rat or human cells and tissues after a compound
Resource: https://ntp.niehs.nih.gov/drugmatrix/

Up-regulated or higher (301):
Abcb11, Abcc1, Abcf1, Abi1, Acsl4, Acta1, Actn2, Adamts1, Adgre5, Adora3, Adprhl1, Ahcy, Aifm1, Ak3, Akr1c14, Akt1, Alas1, Aldh3a2, Alpk3, Ankrd13c, Anxa1, Anxa5, Apcs, Apoa1, Apoa2,
Apoa5, Apobec1, Apoc1, Apoe, Arf5, Arhgap21, Arhgef7, Asxl1, Atf3, Atp2b1, Atp5f1a, Atp5f1d, Atp5mc1, Atp5pb, Azgp1, Bckdhb, Bmp1, Brd2, Btg2, C1qc, Ca3, Casq2, Cav1, Ccl5, Ccn2,
Ccng1, Cert1, Cfl1, Chd4, Cidea, Ckm, Clu, Col4a1, Col4a5, Col6a1, Comt, Cox6a2, Cp, Cpb2, Cpd, Cpt2, Cryab, Crym, Cs, Csrp1, Ctla2a, Ctsd, Cyb5a, Cyb5b, Cycs,
Cyp1a2, Cyp2c11, Cyp2c22, Cyp2c6, Cyp3a18, Dapk1, Ddc, Decr1, Dennd5a, Depp1, Dlat, Dnaaf9, Dot1l, Dsp, Dync1li2, Dyrk2, Eef2, Egr1, Ehd4, Eif3h, Eif4a1, Eif5, Eif5b-ps1, Enc1, Faap24,
Fabp1, Fbxw11, Fetub, Fgf9, Fhl1, Fkbp1a, Flna, Foxa3, Furin, G0s2, Gamt, Gbe1, Gc, Gclm, Gda, Gdi2, Ghdc, Git1, Gja1, Glod5, Gmpr, Gspt1, Gsta2, Gstm1, Hacd1,
Hadh, Hadhb, Hand1, Herpud1, Hipk1, Hmga2, Hnrnpk, Hnrnpm, Hp, Hrc, Hrg, HSD3B, Hspb6, Hspe1, Iars1, Ifngr1, Igfbp5, Inhbe, Itih3, Itih4, Kat2b, Katnbl1, Kcnt1, Kgd4, Klc1,
Klhl41, Kmt5c, Lamb2, Lamp1, Ldhal1, Lmcd1, Lmod2, LOC100125365, LOC100910973, LOC120101643, LOC685548, Ltbp4, Map3k12, Map4k3, Marchf6, Mdh2, Med1, Mgp, Mgst1, Mxd4, Myadm, Mybpc3, Myh9, Myl3, Myo9b,
Napg, Ncoa1, Ndrg4, Ndufa5, Ndufb10, Ndufb8, Ndufs7, Nedd4, Nek9, Nexn, Nf1, Nfe2l1, Nfe2l2, Nfib, Nid2, Nisch, Nnt, Npm1, Nptxr, Obscn, Oxa1l, Pabir1, Pacsin2, Pah, Pcca,
Pck1, Pdk4, Pdlim1, Pdp1, Pecam1, Pecr, Pemt, Penk, Per1, Pgk1, Phlda1, Pitpnb, Pld2, Plec, Plpp7, Pmpca, Pon1, Popdc2, Ppm1a, Ppp1r3c, Ppp2ca, Prc1, Prdx1, Psma1, Psma4,
Psmd2, Psme2, Rbm39, Rcan2, Rere, Resf1, Rexo4, Rnase4, Rnasek, Rpl10, Rpl29, Rpl39, Rpl6, Rps19, Rps6, Rpsa, Scn1b, Scn4a, Scn7a, Scp2, Serpina3c, Serpina3n, Serpind1, Shank3, Slain2,
Slc16a1, Slc25a3, Slc25a30, Slc25a4, Slc2a4, Slc38a2, Slc6a8, Slu7, Smad5, Smim7, Sod2, Spcs3, Spp2, Srsf11, Srsf5, Stk10, Strn4, Suclg1, Sult1e1, Tagln2, Tfrc, Tgoln2, Tln1, Tmed2, Tmem212,
Tnni3k, Tnnt2, Tns1, Tpm2, Tpm4, Tprg1l, Trim28, Trim63, Tsc22d4, Tspan12, Tuba1b, Txn1, Txnip, Ucp2, Vegfa, Vim, Vps25, Vps51, Vtn, Wbp1l, Wbp2, Wsb2, Xirp1, Ywhah, Zfp189,
Zfp36

Down-regulated or lower (299):
Ndufaf8, Btbd1, S100a16, Mrps35, Tle5, Samm50, Apoo, Mdh1, S100a1, Ldhb, Acaa2, Gpc1, Mylk3, Ankrd46, Rnf7, Atp6v0b, Psmc5, Sox18, Ca14, Adamtsl4, Psmb10, Ddi2, Hhatl, Cavin1, Mrps33,
Fhl2, Uqcc2, Aldh6a1, Cox7a2l, Iftap, Rps17, Timm17a, Acat1, Sdhb, Sub1, Hcfc1r1, Dhrs11, Imp3, Rps8, Rgs5, Bag3, Plekhf1, Acadm, Zfx, Eln, Ttn, Atp1b1, Pln, Manf, Ibsp,
Etfb, Tpd52l1, Jtb, Rps10, Cd1d1, Vdac2, Cisd1, Pgap6, Psme1, Plbd1, Rhot1, Tmem184b, Mrpl17, Atp5f1c, Macrod1, Clybl, Sert1, Churc1, Fam111a, Fam98a, Pkdcc, Tpt1, Eif3g, Tmem82, Mrps16,
Fam120a, Amfr, Mag, Egln1, Alkbh3, Pmvk, Pcp4l1, Tbpl1, Atp6ap2, Btf3, Pkig, Ndufa3, Mrfap1, Chpt1, Dus1l, Hspa8, Dmac1, Tacr1, Hspb7, Iqsec2, Ybx3, Tsc22d1, Mcrip2, Lamtor4, Clpp,
Obscn, Mrps24, Mlycd, Selenof, Spink8, Rnf114, Tmem134, Fos, Ndufs2, Mbd3, Pts, Eef1g, Fth1, Cox8b, Ubxn6, Ccnd2, Luc7l2, Tubb4b, Tspan3, Snrnp27, Ivd, Gpcpd1, Adam15, Ugp2, Mpp1,
Sh3bgr, Hbs1l, Csde1, Pacc1, Hibadh, Idh3g, Csrp3, S100a4, Baiap2, Rpl35a, Tnni3, Gpihbp1, Clpx, Stx7, Sf3b2, Echs1, Bach1, Timm10, Rraga, Arl6ip5, Timm21, Ube2z, Guk1, Pofut2, Crat,
Ypel3, Ddit4l, Synj1, Mrps9, Tpm1, Ube2r2, Gstp1, Ndufb5, Cops9, Ppp1r14c, Son, Psmb4, Rps20, Napa, Cox10, Itga7, Usp5, Psmb7, Mtch2, Pdcd6, Atp5mc3, Psmc1, Aoc3, Id1, Cbx5,
Tbca, Selenoh, Ltap1, Anp32e, Cox17, Nlgn2, Kansl2, Txlnb, Dynlt3, Trnt1, Kmt5a, Cox7b, Pfdn1, Ndufs6, Mtx2, Tmem126a, Klf9, Rnps1, Pgam1, Ube2f, Psma6, Rhoa, Pth2r, Pxmp2, Rnf130,
Gpx3, Mrpl41, Mpc1, Prph, Cdc42, Kansl3, Lgals1, Zfp330, Agl, Ppp3ca, Tmem204, Swi5, Cavin2, Mrpl42, Eef1b2, Glul, Cbx6, Tafazzin, Phb2, Ramp2, Mrpl43, Nme2, RT1-Da, Dnpep, Itm2c,
Ubl3, Eif2s2, Pttg1ip, Anapc5, Coq7, Ntmt1, Mrpl45, Dars1, St3gal6, Alas2, Sparc, Lamtor1, Sln, Acadl, Tmem147, Maf1, Hspa5, Nap1l4, Phldb1, Tmem38a, Atp6v1c1, Uqcrc2, Ywhag, Anxa2, Sod1,
Ldha, Mmp14, Cul3, Rpl23, Rps15, Snx5, Uqcrh, Mcee, Serf2, Psmd13, LOC690109, Wdr83os, Sumo3, Sorbs2, Itgb1bp2, Lypla2, Doc2g, Tcf4, Cavin3, Psmb3, Pmp22, Ybx1, Thada, Psmd6, Babam2,
Coq10a, C20h6orf136, Psme4, Msl2, Cdc5l, Fam162a, Dcn, Tmem256, Anapc11, Ciapin1, Pyroxd2, Rabl6, Rpl32, Pccb, Trak2, Nr0b2, Tmcc2, Ptp4a3, Msrb1, Ndufb7, Lage3, Cav3, Fabp4, Mrpl28
